# BRD-K80431395_-666_SKB_24.0_h_10.0_um

Organism: Homo sapiens
Source: Harmonizome dataset LINCS L1000 CMAP Signatures of Differentially Expressed Genes for Small Molecules
Set type: small molecule perturbation
Association: gene-small molecule associations by differential expression of gene following small molecule perturbation
Measurement: gene expression by L1000 assay

Increased expression (31):
ABCG1, ABHD4, ACSL3, ATP2B4, CBR3, CLNS1A, COL4A5, DUSP4, GRAMD2B, HLA-DMA, HSD17B11, HSPA1A, ICAM1, IFITM1, KRT16, KRT17, MAFF, NFE2, P4HTM, PALLD, PI3, PKIG, PLAT, PLEKHA5, REXO2,
RPS6KA1, SRGN, TACSTD2, TJP2, TNFSF10, ZFP36L2

Decreased expression (32):
- AP1S2 (adaptor related protein complex 1 subunit sigma 2)
- FKBP14 (FKBP prolyl isomerase 14)
- PSAT1 (phosphoserine aminotransferase 1)
- CPA3 (carboxypeptidase A3)
- YWHAE (tyrosine 3-monooxygenase/tryptophan 5-monooxygenase activation protein epsilon)
- MTHFD2 (methylenetetrahydrofolate dehydrogenase (NADP+ dependent) 2, methenyltetrahydrofolate cyclohydrolase)
- RPL37A (ribosomal protein L37a)
- CDC20 (cell division cycle 20)
- CALM1 (calmodulin 1)
- CD24 (CD24 molecule)
- CSTA (cystatin A)
- IGFBP5 (insulin like growth factor binding protein 5)
- MEF2C (myocyte enhancer factor 2C)
- ASNS (asparagine synthetase (glutamine-hydrolyzing))
- CRIP1 (cysteine rich protein 1)
- PHGDH (phosphoglycerate dehydrogenase)
- CD38 (CD38 molecule)
- COL11A1 (collagen type XI alpha 1 chain)
- SUPV3L1 (Suv3 like RNA helicase)
- CHMP4A (charged multivesicular body protein 4A)
- GNG11 (G protein subunit gamma 11)
- TYMS (thymidylate synthetase)
- CRIP2 (cysteine rich protein 2)
- HOXB6 (homeobox B6)
- TMSB15A (thymosin beta 15A)
- HOXB7 (homeobox B7)
- USP22 (ubiquitin specific peptidase 22)
- COL1A2 (collagen type I alpha 2 chain)
- VWF (von Willebrand factor)
- CHAC1 (ChaC glutathione specific gamma-glutamylcyclotransferase 1)
- TDO2 (tryptophan 2,3-dioxygenase)
- ADGRG2 (adhesion G protein-coupled receptor G2)
